# CPC006 NCIH508 6H-piplartine-10.0

Organism: Homo sapiens
Source: Enrichr library LINCS L1000 Chem Pert
Set type: genes differentially expressed after treatment with a drug or compound
Resource: https://clue.io/

Up-regulated or higher (100):
ADARB1, ADCK2, ADH5, AP2S1, APEH, APOE, ARHGEF16, ASAP2, ATAD2, ATP6V0A1, B9D2, BCL7A, BRAP, BTN2A2, C1orf56, C1QA, C5, CCKBR, CEP104, CEP68, CEP85, CLN8, CLU, COL4A3, CYP1A2,
DICER1, DISC1, DR1, DTL, DTNA, ENSA, FGA, FOXC2, FOXM1, GPC1, HAVCR1, HEMK1, HNF4G, HOMER2, HSP90B1, HSPH1, IER3IP1, IGFBP1, IGHM, IL22RA1, ITGB2, KCNK5, KDM6A, KIF15, KNL1,
LAMP2, MIA2, MLNR, NABP1, NEU2, NFIB, NOX4, NPHS1, NPHS2, NPR2, NPY, NR0B1, NR0B2, NR3C1, NUFIP1, ODR4, OR10H2, P2RY2, P4HA2, PATJ, PHGDH, PLSCR2, PLXDC1, PNMA2, PPFIBP2,
PPIA, PRKG1, PRX, PTK2B, PTPN21, PTPRB, PTPRC, RASA1, RNASEH2A, SH3BP5, SLC22A1, SLC27A3, SLC29A1, SRC, TCF12, TF, UBE2C, UBQLN2, ULK2, VEGFA, YIPF1, ZNF407, ZNF586, ZNF821, ZNF83

Down-regulated or lower (109):
- ABR (ABR activator of RhoGEF and GTPase)
- ACAT1 (acetyl-CoA acetyltransferase 1)
- ADAMTS9 (ADAM metallopeptidase with thrombospondin type 1 motif 9)
- ADM (adrenomedullin)
- ADRB2 (adrenoceptor beta 2)
- AGPAT1 (1-acylglycerol-3-phosphate O-acyltransferase 1)
- AKR1C1 (aldo-keto reductase family 1 member C1)
- ALDH9A1 (aldehyde dehydrogenase 9 family member A1)
- ANK1 (ankyrin 1)
- AOX1 (aldehyde oxidase 1)
- AP3S2 (adaptor related protein complex 3 subunit sigma 2)
- APOOL (apolipoprotein O like)
- ARFGEF1 (ARF guanine nucleotide exchange factor 1)
- ARID3B (AT-rich interaction domain 3B)
- ASF1B (anti-silencing function 1B histone chaperone)
- ASPM (assembly factor for spindle microtubules)
- ASPN (asporin)
- ATF6 (activating transcription factor 6)
- B4GALT1 (beta-1,4-galactosyltransferase 1)
- BACE2 (beta-secretase 2)
- BAIAP3 (BAI1 associated protein 3)
- BECN1 (beclin 1)
- BFAR (bifunctional apoptosis regulator)
- BMP7 (bone morphogenetic protein 7)
- BTBD3 (BTB domain containing 3)
- C2 (complement C2)
- C2CD2 (C2 calcium dependent domain containing 2)
- CALCOCO1 (calcium binding and coiled-coil domain 1)
- CASP3 (caspase 3)
- CBX8 (chromobox 8)
- CCDC25 (coiled-coil domain containing 25)
- CCDC33 (coiled-coil domain containing 33)
- CCDC40 (coiled-coil domain 40 molecular ruler complex subunit)
- CCDC81 (coiled-coil domain containing 81)
- CCHCR1 (coiled-coil alpha-helical rod protein 1)
- CCL5 (C-C motif chemokine ligand 5)
- CD59 (CD59 molecule (CD59 blood group))
- CEP83 (centrosomal protein 83)
- CERS4 (ceramide synthase 4)
- CHD3 (chromodomain helicase DNA binding protein 3)
- CHRNG (cholinergic receptor nicotinic gamma subunit)
- CIB2 (calcium and integrin binding family member 2)
- CLUL1 (clusterin like 1)
- COASY (Coenzyme A synthase)
- COG7 (component of oligomeric golgi complex 7)
- COPS8 (COP9 signalosome subunit 8)
- CREB3L1 (cAMP responsive element binding protein 3 like 1)
- CRISP1 (cysteine rich secretory protein 1)
- CROCC (ciliary rootlet coiled-coil, rootletin)
- CTSD (cathepsin D)
- CYB5B (cytochrome b5 type B)
- DCAF8 (DDB1 and CUL4 associated factor 8)
- DCP1A (decapping mRNA 1A)
- DCPS (decapping enzyme, scavenger)
- DDB2 (damage specific DNA binding protein 2)
- DDO (D-aspartate oxidase)
- DDX3X (DEAD-box helicase 3 X-linked)
- DECR1 (2,4-dienoyl-CoA reductase 1)
- DENND1A (DENN domain containing 1A)
- DENR (density regulated re-initiation and release factor)
- DHDDS (dehydrodolichyl diphosphate synthase subunit)
- DNAH3 (dynein axonemal heavy chain 3)
- DNAJC4 (DnaJ heat shock protein family (Hsp40) member C4)
- DUSP3 (dual specificity phosphatase 3)
- EBP (EBP cholestenol delta-isomerase)
- EHMT1 (euchromatic histone lysine methyltransferase 1)
- EPHB3 (EPH receptor B3)
- ETF1 (eukaryotic translation termination factor 1)
- FAM184A (family with sequence similarity 184 member A)
- FBXW7 (F-box and WD repeat domain containing 7)
- GATA1 (GATA binding protein 1)
- GATA3 (GATA binding protein 3)
- GBX1 (gastrulation brain homeobox 1)
- GNAS (GNAS complex locus)
- HDC (histidine decarboxylase)
- HIKESHI (heat shock protein nuclear import factor hikeshi)
- HMGCR (3-hydroxy-3-methylglutaryl-CoA reductase)
- HNRNPH2 (heterogeneous nuclear ribonucleoprotein H2)
- HS2ST1 (heparan sulfate 2-O-sulfotransferase 1)
- IFNA2 (interferon alpha 2)
- INPP1 (inositol polyphosphate-1-phosphatase)
- JADE2 (jade family PHD finger 2)
- LAMA3 (laminin subunit alpha 3)
- LHCGR (luteinizing hormone/choriogonadotropin receptor)
- LHX1 (LIM homeobox 1)
- LOC100508797
- LSR (lipolysis stimulated lipoprotein receptor)
- MAPKAPK2 (MAPK activated protein kinase 2)
- MAPKAPK5 (MAPK activated protein kinase 5)
- MTCL1 (microtubule crosslinking factor 1)
- NALF2 (NALCN channel auxiliary factor 2)
- NRAS (NRAS proto-oncogene, GTPase)
- OPLAH (5-oxoprolinase, ATP-hydrolysing)
- PAK6 (p21 (RAC1) activated kinase 6)
- PAX8 (paired box 8)
- PGRMC1 (progesterone receptor membrane component 1)
- PIN1 (peptidylprolyl cis/trans isomerase, NIMA-interacting 1)
- PLPP1 (phospholipid phosphatase 1)
- PSME2 (proteasome activator subunit 2)
- RAI14 (retinoic acid induced 14)
- RBM6 (RNA binding motif protein 6)
- SINHCAF (SIN3-HDAC complex associated factor)
- SLC25A14 (solute carrier family 25 member 14)
- SMC4 (structural maintenance of chromosomes 4)
- SMNDC1 (survival motor neuron domain containing 1)
- TMEM132A (transmembrane protein 132A)
- TPD52L2 (TPD52 like 2)
- TSPAN6 (tetraspanin 6)
- TXNL4B (thioredoxin like 4B)
